Set: deflazacort
Species: Homo sapiens
Database: Harmonizome dataset LINCS L1000 CMAP Chemical Perturbation Consensus Signatures
Set type: small molecule perturbation
Association: gene-small molecule associations by differential expression of gene following small molecule perturbation
Measurement: gene expression by L1000 assay

Increased expression (2):
RBM34, HNRNPL

Decreased expression (2):
HMG20B, KLHDC2
